# RDH5

Organism: Homo sapiens
Source: CM4AI KOLF21J CRISPRi Gene Perturbation Atlas, Harmonizome

Up-regulated genes (278):
A2ML1, AADAC, ABCA10, ABCG5, ACKR3, ADIPOR1, AIFM3, AKT1S1, ALOX5AP, ANKRD18A, ANKRD63, ARR3, ARSF, ASAH2, ASIC3, ASIC4, ASMT, ATAD3B, ATOH1, ATP10B, ATP1A4, ATP4A, ATP8B1, BDKRB2, BIN2,
BRINP2, BUD13, C10orf105, C1orf226, C1orf53, C1QL2, C8orf74, CA9, CACNA2D1, CAPN1, CAPN9, CARD14, CASP4, CCDC158, CCDC198, CCDC78, CCDC87, CCDC92, CCN1, CCNG2, CD160, CD27, CD300LF, CD53, CD68,
CDC20B, CEBPA, CEND1, CFP, CIROZ, CLCN1, CLEC4A, CNOT6L, COL6A5, COLEC10, CORT, COXFA4L3, CPA2, CPHXL, CRHR1, CSMD3, CTSF, CTU2, CXCR4, CYP2E1, DDX10, DLK1, DLK2, DNAAF1, DNAH12,
DND1, DPEP1, DPPA3, DRD3, DUSP26, EBF2, EDC3, ENPP3, ENTPD2, ERBIN, FAM13B, FAM177B, FAM180A, FAM193A, FAM221B, FBP1, FER1L6, FGF16, FGF19, FIBIN, FKBP15, FMOD, FNDC8, FNDC9, GABRR1,
GAL3ST1, GC, GLT1D1, GLT6D1, GOLGA6C, GPR179, GPR26, H2AC12, HGD, HTR1B, IHO1, IL21R, INHBB, INPP5J, ISM2, KCNE4, KIAA0232, KIF4B, KIF7, KLF9, KLHDC8A, KRT78, LAIR1, LAMP3, LAS1L,
LCN10, LMNTD1, LMX1A, LOC114841035, LOC124904542, LOX, LRRC25, LRRC70, LVRN, M6PR, MAGEB1, MC5R, MDGA2, MED6, MFAP3, MGARP, MISP, MKLN1, MN1, MOS, MRPL10, MYF5, MYH7B, MYL10, MYO1A,
MYOCOS, NBPF19, NCMAP, NETO1, NEURL3, NFIX, NIM1K, NKAPL, NMUR1, NOD2, NPY2R, NR1I2, NRROS, NWD1, ODF1, OR10A3, OR1L6, OR1L8, OR52N2, ORAI2, ORM2, OSBP, OTOA, OTUD6B, PARN,
PCDHA4, PDCD10, PECAM1, PGM5, PHLDB2, PIAS2, PLA2G12B, PLA2G2A, PLET1, POPDC2, PPP1R3C, PRB3, PRB4, PRKACA, PROX2, PRR19, PTBP3, RAD51D, RASAL3, RFX1, RGPD3, RHO, RHOXF2, RIIAD1, RLBP1,
RLN1, RNF227, ROBO4, SAMD15, SCRT2, SEL1L2, SEMG1, SERPIND1, SIGLEC9, SIRPB1, SIX2, SIX3, SKI, SLC10A4, SLC11A1, SLC22A6, SLC25A41, SLC26A9, SLC28A3, SLC30A2, SLC35D3, SLC6A12, SLC6A20, SLC9C1, SLC9C2,
SLFN12L, SMIM31, SNN, SOFU1, SOST, SP100, SPACDR, SPAM1, SPATA32, SPDYE4, SPTLC3, SPZ1, SRCIN1, SRSF12, SSBP3, STAG3, STARD6, SULT2A1, SYTL4, TAB2, TAFA3, TBCCD1, TBX22, TBX5, TCF3,
TERB1, TEX12, TEX261, TEX53, THEM5, THPO, THSD8, TLR6, TM4SF4, TMIE, TNFSF15, TNFSF4, TNNI2, TNR, TPPP3, TRIM77, TSPAN8, TTC24, UPK3B, UPK3BL2, WDR87, ZFAND2A, ZIC5, ZNF34, ZNF541,
ZNF648, ZNF703, ZSWIM1
